CPC004 HEPG2 6H-fluvastatin-10.0
Homo sapiens, Enrichr library LINCS L1000 Chem Pert

Set type: genes differentially expressed after treatment with a drug or compound
Resource: https://clue.io/

Up-regulated or higher (22):
ANKRD12, ASB8, CCHCR1, CCR1, CD81, CEND1, DR1, DRD1, EP300, FERMT2, FOXG1, FZD9, HLA-F-AS1, HMOX1, HTR3A, IPO7, ITGB5, NPM1, NTRK2, PTK2B, PTPN12, YIPF1

Down-regulated or lower (48):
- ADGRB1 (adhesion G protein-coupled receptor B1)
- AKR1B1 (aldo-keto reductase family 1 member B)
- AKT1 (AKT serine/threonine kinase 1)
- ARID5B (AT-rich interaction domain 5B)
- ATP6V0C (ATPase H+ transporting V0 subunit c)
- ATXN10 (ataxin 10)
- BAHD1 (bromo adjacent homology domain containing 1)
- BCLAF1 (BCL2 associated transcription factor 1)
- C14orf93 (chromosome 14 open reading frame 93)
- C2 (complement C2)
- CA4 (carbonic anhydrase 4)
- CAPNS1 (calpain small subunit 1)
- CAPRIN1 (cell cycle associated protein 1)
- CARMIL1 (capping protein regulator and myosin 1 linker 1)
- CCL18 (C-C motif chemokine ligand 18)
- CCNC (cyclin C)
- CCR9 (C-C motif chemokine receptor 9)
- CCT8L2 (chaperonin containing TCP1 subunit 8 like 2)
- CCZ1 (CCZ1 vacuolar protein trafficking and biogenesis associated)
- CD163 (CD163 molecule)
- CDC40 (cell division cycle 40)
- CEP85 (centrosomal protein 85)
- CGREF1 (cell growth regulator with EF-hand domain 1)
- CLDN7 (claudin 7)
- CPSF7 (cleavage and polyadenylation specific factor 7)
- CYLD (CYLD lysine 63 deubiquitinase)
- CYP3A43 (cytochrome P450 family 3 subfamily A member 43)
- DENR (density regulated re-initiation and release factor)
- DPT (dermatopontin)
- EID1 (EP300 interacting inhibitor of differentiation 1)
- FAM149B1 (family with sequence similarity 149 member B1)
- FAM234B (family with sequence similarity 234 member B)
- FGF5 (fibroblast growth factor 5)
- FGFR2 (fibroblast growth factor receptor 2)
- FTSJ1 (FtsJ RNA 2'-O-methyltransferase 1)
- GP2 (glycoprotein 2)
- HDAC6 (histone deacetylase 6)
- HNRNPAB (heterogeneous nuclear ribonucleoprotein A/B)
- ITPR1 (inositol 1,4,5-trisphosphate receptor type 1)
- JAG2 (jagged canonical Notch ligand 2)
- KLHL21 (kelch like family member 21)
- PIK3C2B (phosphatidylinositol-4-phosphate 3-kinase catalytic subunit type 2 beta)
- PLEKHH3 (pleckstrin homology, MyTH4 and FERM domain containing H3)
- RELB (RELB proto-oncogene, NF-kB subunit)
- SH3BP5 (SH3 domain binding protein 5)
- SLC35F2 (solute carrier family 35 member F2)
- SLC5A6 (solute carrier family 5 member 6)
- TCERG1 (transcription elongation regulator 1)
